Organism: Mus musculus
Source: Enrichr library RNA-Seq Disease Gene and Drug Signatures from GEO
Set type: genes differentially expressed between conditions of a GEO RNA-seq study
Resource: http://www.ncbi.nlm.nih.gov/geo/

Up-regulated or higher (497):
Entpd4, Fbn2, Cnbp, Dag1, Col2a1, Lmnb1, Tnks2, Mical2, Ankrd1, Rps9, Sipa1l2, Oaz1, Ddx3x, Col4a5, Rpl8, Myl9, Myh7, Map4, Pam, Sae1, Slc2a1, Hspd1, Eef1g, Cbx5, Rpl41,
Ahnak, Hba-a1, Fubp1, Plec, Kif5b, Casq1, Tubb5, Tmpo, Picalm, Rpl13, Ssr3, Tnni1, Actn1, Kif1b, Ank1, Top2a, Hcfc1, Rps6-ps4, Syncrip, Srsf6, Hspa8, Rpl7a, Caprin1, Ftl1, Ywhag,
Calu, Pgk1, Mapk1, Cenpf, Igf2r, Col4a1, Atp5f1b, Serbp1, Lbh, Gm8113, Ubc, Herc1, Eif1, Tnpo1, Myl12a, Actc1, Kpna6, Usp9x, Pbrm1, Hspa4, Bzw1, Cd93, Vcl, Tspan9, Eif4a-ps4,
Kpnb1, Pdk1, Csrp1, Acta2, Ddx17, Alas2, Nedd4, Slc2a3, Hnrnpu, Rpl14, Gm15500, Sptan1, Hsp90aa1, Cdk4, Ccnd2, Vdac1, Cemip2, Atp1a1, Cacna1h, Serinc3, Obscn, Lpp, Agrn, Eif5, Hnrnpa0,
Oxct1, Ptpn11, Dhx9, Peg10, Rpl29, Scd2, Sf1, Serpinh1, Srsf5, Chchd2, Hnrnpa3, Pgam1, Col3a1, Hmgb2, Rock2, Rpl7, Srl, Plxna4, Pdia3, Ipo7, Tln1, Ubb, Rps3a1, Rps4x, Sort1,
Ddx5, Rpl3, Ptgfrn, Nebl, Calm2, Acta1, Arf1, Rhoa, Ranbp2, Rpl31, Hspa9, Fus, Rpl6, Unc5b, Hk2, Grb10, Rpl9, Ctnna1, Bex3, Cfl1, Tsc22d1, Naca, Eif2s3x, Ctnnb1, Hba-a2,
Ywhae, Rpl21, Slc16a3, Hbb-bh1, Rpl17, Igfbp5, Csde1, Mdh2, Igf2, Rpl10, Txndc5, Tuba1b, Mdk, Msi2, Prrc2c, Mdc1, Ddb1, H1f0, Hspb7, Lmo7, Tardbp, Ppp1cb, Ckap5, Prdx1, Cltc,
Myh9, Myl2, Anapc1, Rps10, P4hb, Ece1, Bmpr2, Hbb-y, Slc8a1, Tnnc1, Cpox, Itga6, Rps18, Ewsr1, Actg1, Rbm24, Ldb3, Atp5f1a, Add3, Tead1, Maged1, Eef1a1, Pabpc1, Ywhaz, Obsl1,
Morf4l1, Tpm4, Nasp, Fat1, Hnrnpl, Uba1, Col4a2, Atp2a2, Naa50, Dstn, Tnrc6b, Kpna2, Vcp, Sh3bgr, Myl4, Xpo1, Ube3a, Rpl32, Rps3, Srrm2, Gm16867, Nap1l1, Actr3, Ca2, Nktr,
Lamc1, Npm1, Cct7, Col18a1, Fn1, Hnrnpab, Hif1a, Tnnt2, Rpl19, Slf2, Smc4, Mki67, Hspa5, Dync1h1, Hnrnpm, Rdx, Ndn, Tbx20, Gm10163, Eif3a, Idh2, Smc2, Srsf1, Ptma, Mest,
Sparc, Wnk1, Cnn3, Flnc, Rbbp4, Rpl4, Trip12, Hmga1, Srsf2, Slc25a4, Rpl23a, Flna, Ccdc141, Cnn1, Slc4a1, F2r, Ipo5, Mob1b, Hmgb1, Ap2b1, Atp1b1, Slc38a1, Aff4, Birc6, Anp32b,
Bsg, Bnip3, Vim, Msn, Atp13a3, Hnrnpa2b1, Itm2a, Csrp3, Hspg2, Calm1, Plagl1, Heg1, Tnc, Myadm, Canx, Macf1, Gm5641, Eif4g2, Rplp1, Rps5, Nudt4, Myocd, Calr, Slc25a3, Tuba1a,
Zfp106, Gm7536, Papola, Pkm, Fkbp1a, Tpt1, Plxnd1, Matr3, Rbfox2, Cnn2, Son, Nucleolin, Pdlim5, Pakap, Nppb, Smyd1, Gpx1, Chd4, Fstl1, Peg3, Cnot6, Slc38a4, Mybpc3, Hba-x, Gnas,
Tmsb4x, Lamb1, Cavin1, Ssr1, Hsp90b1, Rpl27a, Psap, Ogdh, Myh10, Pafah1b1, Cdc42, Prkaa2, Cct8, Hmgcs1, Cdc27, Nopchap1, Gapdh, Hjurp, Eif4g1, Ube2c, Huwe1, Arhgap31, Mlec, GM10800, Pebp1,
Palld, Rack1, Nacc1, Kdm5c, Rps8, Hmgn1, Homer2, Tcp1, Prdx6, Rps17, Podxl, Eif5a, Nucks1, Sptb, Ddx39b, Hnrnpk, Atrx, Ccna2, Mif, Lama4, Ubr4, Jph2, Purb, Thbs1, Hapln1,
Ogt, Afdn, Ywhah, Rps26, Ctnnd1, Ttn, Fxr1, Sptbn1, Actb, Akr1a1, Cs, GM10801, Prkar1a, Nisch, Ago2, Kif11, Tagln, Rplp2, Akap12, Pcbp1, Pfn1, Atm, Rps12, Celf1, Rps11,
Wsb1, Polr2a, Tpi1, Rps23-ps1, Ryr2, Rbbp7, Rangap1, Eef1b2, Clic4, Pdia6, Eif4a1, Gm10275, Csnk1a1, Pfkl, Prpf8, Pabpc4, Setd5, Cdkn1c, Gpc3, Dnmt1, Actn4, Loxl2, Rps2, Atp5mc3, Hsp90ab1,
Sfpq, Cacna1c, Hdlbp, Svil, Hipk3, Thrap3, Sorbs2, Hip1, Eif4b, Eno1, Copa, Itgb1, Rplp0, Mrfap1, Aplp2, Pfkp, Nppa, Taok1, Des, Rpl13a, Eif4h, Cnot1, Nid2, Slc38a2, Tpr,
Ran, Slc25a37, Abcb10, Hnrnpf, Ppia, Myl3, Rps15a, Ehbp1l1, Prrc2a, Aco2, Rps19, Ccnb1, Hectd1, Eef2, Anapc5, Dhcr24, Prdx2, Hdgf, Sf3b1, Tmod1, Fth1, H3f3a, Col5a1, Ube2d3, Tpm1,
Pum2, Srebf2, Fbn1, Vcan, Hmgn2, Rps25, Cald1, Rpsa, Rps24, Gm7336, Fhl1, Dpysl3, Tfrc, Tjp1, Spon1, Zbtb20, Myl6, Qki, Pxdn, App, Igf2bp1, Atxn2l

Down-regulated or lower (499):
1700048O20Rik, 2210408I21Rik, 2510009E07Rik, Gpr15lg, 3110040N11Rik, Bkgd, Tmem268, Trmt9b, 9330159F19Rik, A530016L24Rik, Aarsd1, Abcc10, AC149090, AC182748, Adm, Ahdc1, Akap17b, Akr1e1, Alkbh4, Alox5, Alox8, Amigo2, Amph, Angel1, Ankrd34a,
Ankrd6, Ano10, Anpep, Ap3b2, Aplnr, Apob, Apoo-ps, Arg1, Arhgap20, Arl16, Arpp21, Arrb2, Arrdc4, Arxes1, Asap3, Atp6v0d1, Atp6v1g2, Atrip, Aven, Axin2, B3gnt8, Bbs9, BC022687, Bhlha15, Birc3,
Blcap, Bloc1s2-ps, Bmf, Bmp5, Btbd2, Ca4, Cacna2d2, Calca, Capn12, Caps2, Caskin1, Castor2, Cbx2, Cbx8, Ccdc181, Ccdc73, Ccnb2-ps, Ccne1, Ccnjl, Cd247, Cdx2, Cdx4, Cfap119, Rnf227, Cirsr,
Clec14a, Clic5, Clic6, Cmtm5, Cndp2, Cnr1, Cotl1, Cpm, Cpn1, Crabp1, Crabp2, Csrp2, Ctcfl, Cwc27, Cxcr4, Cyb561d1, Cyp2u1, Zfp781a, D830030K20Rik, Dact2, Ddb2, Ddi2, Ddt, Ddx25, Ddx3y,
Ddx4, Dennd6b, Depdc7, Dgat1, Dhrs7, Dixdc1, Dll1, Dnajb14, Dnm3, Dnph1, Dpp7, Dusp2, Duxbl1, Dync2i2, Dynlt1f, Zfp593os, Efna4, Egf, Eif2s3y, Ell3, Emc9, Eme2, Eno1b, Enpp4, Epha1,
Epha4, Eri3, Erich1, Ets2, Exosc9, Fam13a, Fam167a, Fam171a1, Fau, Fbxo25, Fbxw5, Fgf10, Fgf17, Fktn, Flad1, Foxh1, Frzb, Galnt2, Galt, Gamt, Gcdh, Myzap, Gdpd3, Gemin4, Ggt7,
Git2, Gli1, Glrx, Gm10039, Gm10132, Gm10157, Gm10182, Kpna2rt, Gm10240, Gm10250, Gm10273, Gm10338, Gm10401, Gm10600, GM11518, Gm11991, Gm12033, Gm12346, Srsf3-ps, Gm12669, Gm12751, Gm13341, Gm13370, Gm13408, Gm13461,
Ap2m1-ps, Gm13683, Gm13882, Gm14305, Gm14410, Gm14633, Gm14681, Impdh2-ps, Gm1818, Ubb-ps, Gm2026, Gm20604, Gm20657, GM20721, Gm2163, GM21833, Gm21992, Gm2451, Gm2606, Gm28661, Gm3055, Gm3194, Gm3248, Gm3298, Gm3373,
Gm3383, Gm3470, Gm3488, Lamtor3l, Gm3636, Gvin2, Ankrd23, Gm42718, Gm43064, Gm43191, GM43796, Gm44126, Gm45062, Gm4691, Gm4724, Gm4735, Gm4767, Ndufa11b, Gm5518, Gm5619, Gm5859, Gm6055, Gm6206, Gm6283, Tmem267,
Gm7251, Gm7816, Gm7887, Gm8355, Gm8624, Gm9083, Gm9396, Gm9602, Gm9755, Gm9797, Gm9830, Tmsb10b, Gnat1, Gpr162, Gpr180, Gsdme, Gsta4, Gucy2e, Hapln3, Haspin, Hhex, H2bc24, Hmga1b, Homer3, Hoxa10,
Hoxa9, Hoxb1, Hoxb9, Hoxc10, Hoxc6, Hoxc8, Hoxd4, Hsd11b2, Hsdl1, Hvcn1, Ifitm1, Ift74, Il17rd, Irf9, Itgb3bp, Kank4, Kansl2-ps, Kcng1, Kcnk2, Kctd2, Kdm5d, Kif7, Kifc2, Klc4, Klf13,
Kmt2d, Lars2, Ldb2, Lonrf2, Lrrc34, Lrrc75a, Lsm7, Lurap1, Malsu1, Maob, Map2k6, Map9, Mapk8ip2, Matn3, Mccc1, Mfsd11, Mgat3, Mief1, Miga2, Mmp19, Mogat2, Mon1a, Mras, Mrc1, Mrpl47,
mt-Atp6, mt-Atp8, mt-Co2, mt-Co3, mt-Cytb, mt-Nd1, mt-Nd2, mt-Nd3, mt-Nd4, mt-Nd4l, mt-Nd5, mt-Nd6, Mthfsd, Mttp, Mvp, Mxd4, Mybphl, Myh6, Nckap5l, Nectin1, Nhej1, Nhlrc1, Nmb, Nmur2, Nnt,
Noxred1, Nphp4, Nr1d1, Nr2c2ap, Nr6a1, Nsun3, Nt5m, Ntan1, Ocel1, Opn4, Osbpl11, Osgin2, Ovgp1, P2rx3, P4htm, Pagr1a, Parl, Parp8, Pcdhga3, Pcdhga5, Pcdhgb2, Pctp, Pde2a, Pdxk, Pex6,
Pinx1, Pip4k2a, Pirt, Pla2g12b, Pla2g4b, Plekhn1, Plpp7, Plxna3, Poc1b, Porcn, Ppp1r17, Prcc, Prdm1, Prob1, Prr12, Psen2, Psmb6, Ptk2b, Pyurf, Qprt, Rab6b, Rad9a, Rangrf, Rarb, Rasd1,
Rbfox3, Rbm48, Rbm8a2, Rbmx2, Rem2, Ret, Rgs9bp, Rhbdd2, Rhbdl1, Ripk3, Rnaset2a, Rnf138, Rnf208, Rnft2, Rnpepl1, Rom1, Ror1, RP23-316L10, RP23-325D10, RP23-74O12, Rpl10-ps3, Rpl3-ps1, Rpl30-ps9, Rpl6l, Rpl9-ps4,
Rpp25l, Rps15a-ps7, Rps27a-ps2, Rps6ka1, Rtl8b, Rtn2, S100a13, S100a16, Sall3, Samd1, Sat2, Satb1, Sdhaf3, Sec14l2, Sec31b, Selenop, Sema6a, Setd1b, Sf3a2, Sgsm2, Shf, Shisa2, Siva1, Slc18a2, Slc25a44,
Slc27a4, Slc35a1, Slc35e2, Slc35f6, Slc37a2, Slc38a12, Slc6a4, Slc7a2, Slitrk5, Smad3, Smad9, Smarca5-ps, Smarce1-ps1, Smco4, Socs7, Sorcs2, Spocd1, Spsb3, Stk32a, Stk36, Stra6l, Styxl2, Suv39h2, Sv2a, Svip,
Syt1, Tbc1d4, T, Tcf19, Tcp11l1, Tdrd1, Thbs4, Tmc7, Tmed4, Tmem150a, Tmem252, Tmem42, Tpmt, Traf3ip2, Tram1l1, Trim54, Tyro3, Tyw1, Tyw3, Ube2e3, Ube2r2, Uchl3, Usp30, Uty, Vps25,
Wnt4, Wrn, Xntrpc, Ypel1, Ythdf2, Zbtb12, Zbtb16, Zbtb48, Zfp300, Zfp334, Zfp58, Zfp641, Zfp780b, Zfp790, Zfp808, Zfp825, Zfp931, Zfp933, Zfp940, Zfp963, Zfr2, Zfp932, Zfp691, Znrf3

Gene set: miR-18a Heart Knockout GSE63813
Study: GSE63813
